MYOG
Homo sapiens, Harmonizome dataset CM4AI KOLF21J CRISPRi Gene Perturbation Atlas

myogenin (myogenic factor 4). Myogenin is a muscle-specific transcription factor that can induce myogenesis in a variety of cell types in tissue culture. It is a member of a large family of proteins related by sequence homology, the helix-loop-helix (HLH) proteins. It is essential for the development of functional skeletal muscle. [provided by RefSeq, Jul 2008] (NCBI Entrez Gene Database, 4656)

Set type: gene perturbation
Association: gene-gene perturbation associations by differential expression of gene A following perturbation of gene B
Measurement: gene expression by RNA-seq

Increased expression (231):
ARG1, ADGRE3, ACTG2, SERPIND1, RASGRF1, ZEB2, H2BC3, SCIN, GPR26, GABRR3, LCN10, GDPD4, LRRC74A, QNG1, PTPRN, DUSP29, ANKRD61, HAL, RGS11, COXFA4L3, TMEM45B, CFAP107, GATA3, AIPL1, ETV2,
TRPA1, PRDM12, LBX2, HBZ, GALNT5, OCSTAMP, DYNAP, HTR3B, NMUR2, DNAH8, PNLIPRP1, ABCC11, ZNF396, LOXL4, ICAM5, TMEM52B, LY6K, ACADL, C1QA, WAS, IL23R, ERAP2, NWD2, SLC22A6, OR5A1,
ST6GALNAC2, LCN12, HES3, CAPNS2, CRB1, SCGB3A1, TMEM176B, OR4F17, SLC26A1, OR52H1, IYD, OVOL3, AMHR2, NXPE2, TEX101, CFHR3, SLC22A14, FPR3, TPTE, KLRF2, MOV10L1, MS4A18, CACNG1, TRIM74, TRIM73,
OLFM4, FMR1NB, PTH, CACNA1I, IL1R2, PGA5, GJB3, CCL5, OR10A2, NOD2, RIMBP2, PCDHA2, ZPLD1, PTPN20, PGR, SRARP, PRSS33, TP63, HTR1B, ITGB2, CPHXL, TAS2R13, SERPINA6, LMOD2, AGXT2,
BAHCC1, HUS1B, CDH19, ELOA2, KLF2, KLF1, LHX2, BCL2L15, OR52N4, CCDC178, TEX29, LMX1A, OR9H1, LAMB4, GJB6, OTP, ESPNL, KCNA7, OPTC, SPATA31H1, REG1A, LY6S, SPEM3, CD27, AKR7A3,
COX7B2, TIGD3, NANOGNB, GNG8, GUCY1A1, RAB6D, CCN3, SKP1, DERPC, CARNS1, SLC30A10, CES4A, TRPM5, TMOD4, CLCNKB, FCAR, TMEM156, TMPRSS15, SLX1B, P2RX7, PHOSPHO1, CPSF4L, BTNL2, SYNE3, EFCAB3,
CLDN34, NXNL1, HAMP, GREM1, LRRC46, VXN, KCNK9, CBLIF, FLACC1, DUSP26, MATCAP2, CEP78, IFNGR1, GHR, N4BP3, EIF4G3, ARHGEF17, ART1, RPS19BP1, POLL, FGF11, PGAP4, BANF1, SKA1, PKN2,
LDHA, ATF5, TFPI2, BAZ1B, CDC6, HACD1, MACROH2A2, DHPS, ATP13A1, ARHGAP28, RDH16, GINS1, LGALSL, HDDC2, FAM110C, DYNLRB1, MAP3K2, DHRS11, SERPINH1, IPO13, CER1, CCK, TUBGCP4, TOR3A, GDF5,
ABCC10, TNK1, RPL10A, PRPF3, HNRNPH3, SNX16, SHISA5, PSMG2, NID1, CCDC50, ASB14, SH2D4B, ACSM1, FGF23, PLA2G2A, CATSPERD, PPP1R14B, SUMO3, CHN2, FAM117B, CCBE1, FADS2, BST1, SLC25A5, UBN2,
EIF2AK4, SRP14, GOLGA6L9, AOPEP, RNASEH2B, LSR

Decreased expression (127):
- ENKUR (enkurin, TRPC channel interacting protein)
- GPR34 (G protein-coupled receptor 34)
- ADPRHL1 (ADP-ribosylhydrolase like 1)
- SPN (sialophorin)
- SYNPO (synaptopodin)
- TMEM192 (transmembrane protein 192)
- CARMIL3 (capping protein regulator and myosin 1 linker 3)
- TCL1A (TCL1 family AKT coactivator A)
- CAPN13 (calpain 13)
- ABITRAM (actin binding transcription modulator)
- NELL1 (neural EGFL like 1)
- OR2H2 (olfactory receptor family 2 subfamily H member 2)
- SLC6A9 (solute carrier family 6 member 9)
- ZFP3 (ZFP3 zinc finger protein)
- MUC3A (mucin 3A, cell surface associated)
- HLA-DQB1 (major histocompatibility complex, class II, DQ beta 1)
- KLHL14 (kelch like family member 14)
- C17orf114 (chromosome 17 open reading frame 114)
- GPR68 (G protein-coupled receptor 68)
- SMPDL3A (sphingomyelin phosphodiesterase acid like 3A)
- CFAP119 (cilia and flagella associated protein 119)
- CD2BP2 (CD2 cytoplasmic tail binding protein 2)
- SP140L (SP140 like nuclear body protein)
- ZNF335 (zinc finger protein 335)
- ANAPC13 (anaphase promoting complex subunit 13)
- HEBP2 (heme binding protein 2)
- CATSPERQ (catsper channel auxiliary subunit theta)
- SEMA3B (semaphorin 3B)
- MGMT (O-6-methylguanine-DNA methyltransferase)
- FZD9 (frizzled class receptor 9)
- PLGLB1 (plasminogen like B1)
- PTPN7 (protein tyrosine phosphatase non-receptor type 7)
- HIGD1B (HIG1 hypoxia inducible domain family member 1B)
- SCRG1 (stimulator of chondrogenesis 1)
- TMEM229A (transmembrane protein 229A)
- NUDT18 (nudix hydrolase 18)
- SERPINE1 (serpin family E member 1)
- RAPSN (receptor associated protein of the synapse)
- PAX7 (paired box 7)
- CMTM2 (CKLF like MARVEL transmembrane domain containing 2)
- PCDHGA7 (protocadherin gamma subfamily A, 7)
- FIBIN (fin bud initiation factor homolog)
- ST6GAL2 (ST6 beta-galactoside alpha-2,6-sialyltransferase 2)
- KLK7 (kallikrein related peptidase 7)
- KLK6 (kallikrein related peptidase 6)
- KLK4 (kallikrein related peptidase 4)
- SPATA16 (spermatogenesis associated 16)
- SERTM2 (serine rich and transmembrane domain containing 2)
- CNR2 (cannabinoid receptor 2)
- TLE7 (TLE family member 7)
- ZDHHC11B (zDHHC palmitoyltransferase 11B (putative))
- PIRT (phosphoinositide interacting regulator of transient receptor potential channels)
- KRTAP5-11 (keratin associated protein 5-11)
- RHCG (Rh family C glycoprotein)
- LTB (lymphotoxin beta)
- TCEA3 (transcription elongation factor A3)
- TBC1D17 (TBC1 domain family member 17)
- KIF4A (kinesin family member 4A)
- SMC1B (structural maintenance of chromosomes 1B)
- BTN3A2 (butyrophilin subfamily 3 member A2)
- CR2 (complement C3d receptor 2)
- EPN2 (epsin 2)
- ZNF324 (zinc finger protein 324)
- VENTX (VENT homeobox)
- FAM91A1 (family with sequence similarity 91 member A1)
- PHKA1 (phosphorylase kinase regulatory subunit alpha 1)
- ACSF3 (acyl-CoA synthetase family member 3)
- CHMP1A (charged multivesicular body protein 1A)
- RASEF (RAS and EF-hand domain containing)
- CHRAC1 (chromatin accessibility complex subunit 1)
- SOWAHD (sosondowah ankyrin repeat domain family member D)
- A2M (alpha-2-macroglobulin)
- PDCL2 (phosducin like 2)
- HLA-DRA (major histocompatibility complex, class II, DR alpha)
- SLCO2A1 (solute carrier organic anion transporter family member 2A1)
- FGFR4 (fibroblast growth factor receptor 4)
- DAB2 (DAB adaptor protein 2)
- ZRANB1 (zinc finger RANBP2-type containing 1)
- CHD6 (chromodomain helicase DNA binding protein 6)
- CHST6 (carbohydrate sulfotransferase 6)
- USP22 (ubiquitin specific peptidase 22)
- MBD1 (methyl-CpG binding domain protein 1)
- TBC1D25 (TBC1 domain family member 25)
- MOAP1 (modulator of apoptosis 1)
- PITRM1 (pitrilysin metallopeptidase 1)
- HAPLN4 (hyaluronan and proteoglycan link protein 4)
- CHODL (chondrolectin)
- ERICH2 (glutamate rich 2)
- UBFD1 (ubiquitin family domain containing 1)
- IL32 (interleukin 32)
- CFD (complement factor D)
- ABHD3 (abhydrolase domain containing 3, phospholipase)
- SYN1 (synapsin I)
- CTNNBL1 (catenin beta like 1)
- LDB2 (LIM domain binding 2)
- CCNH (cyclin H)
- ZNF546 (zinc finger protein 546)
- SLC16A3 (solute carrier family 16 member 3)
- ALDH7A1 (aldehyde dehydrogenase 7 family member A1)
- NPDC1 (neural proliferation, differentiation and control 1)
- SLC2A9 (solute carrier family 2 member 9)
- VSTM2B (V-set and transmembrane domain containing 2B)
- ZSCAN25 (zinc finger and SCAN domain containing 25)
- LDAH (lipid droplet associated hydrolase)
- KCNQ3 (potassium voltage-gated channel subfamily Q member 3)
- COMT (catechol-O-methyltransferase)
- FLCN (folliculin)
- DGCR8 (DGCR8 microprocessor complex subunit)
- BRCA1 (BRCA1 DNA repair associated)
- AR (androgen receptor)
- ARHGEF10L (Rho guanine nucleotide exchange factor 10 like)
- ADCY8 (adenylate cyclase 8)
- CPNE8 (copine 8)
- CPAMD8 (C3 and PZP like alpha-2-macroglobulin domain containing 8)
- SLC52A2 (solute carrier family 52 member 2)
- CAPZB (capping actin protein of muscle Z-line subunit beta)
- POLR1G (RNA polymerase I subunit G)
- TMED4 (transmembrane p24 trafficking protein 4)
- COL9A3 (collagen type IX alpha 3 chain)
- RGL1 (ral guanine nucleotide dissociation stimulator like 1)
- NIN (ninein)
- RABAC1 (Rab acceptor 1)
- CLASRP (CLK4 associating serine/arginine rich protein)
- MEGF9 (multiple EGF like domains 9)
- ISCU (iron-sulfur cluster assembly enzyme)
- TRIO (trio Rho guanine nucleotide exchange factor)
- KCNQ2 (potassium voltage-gated channel subfamily Q member 2)
